Gene set: Facilitates Cord Cd34 Hdac5 GSE110736 1
Species: Homo sapiens
Database: Enrichr library RNAseq Automatic GEO Signatures Human
Study: GSE110736
Set type: genes differentially expressed between conditions of a GEO RNA-seq study

Up-regulated or higher (250):
SLC2A4, ITGA7, FOXD2, SGIP1, TLX2, EDA, C17orf107, TCEAL5, IRX4, ZNF703, BHLHE23, FAM43B, SEMA4G, DBNDD1, SCN5A, TCEAL2, CTIF, FOXL2, GPR153, TLX3, PCSK1N, VAT1, PFN2, TUBB2A, KIF5A,
KIF5C, SLC4A11, FER1L4, ERBB3, TRIM7, RAP1GAP, FBXL16, CILP2, PLEKHH3, PIANP, BRSK2, G6PD, SCUBE1, COX6B2, NES, TUBB2B, CRIP2, EPHX3, AJM1, POU4F1, SLC16A2, NKX6-2, GLDC, TEAD1, CDK5R2,
PEG10, STX1B, MAST1, SSTR1, PLEKHH2, RHOC, ADCY5, MPZL1, REEP2, KCNQ2, ABCB1, ZDHHC22, CLIP3, CCDC183, TMEM151A, CACNA1H, ESAM, SATB2, VWA5B2, MAPT, SFRP1, WNT10B, ENTPD2, FHOD3, NRBP2,
LAYN, HMX2, PTPRF, SCAMP5, SEZ6L2, SEPTIN3, TRNP1, HES4, ITGA3, SPAG6, CGN, KCNJ4, HMX1, GRIN1, NKX3-2, SELENOM, TMEM200B, JUP, IRF6, RTN4RL2, COL2A1, LAMB1, PTPRU, FGFR1, ADGRA2,
EPB41L1, NGFR, FOXC1, AGAP1, DPYSL5, RIMS3, PNMA2, STARD9, SCD5, GPC3, NECTIN3, CAMK2N1, PPM1J, MIR1199, PLCD3, MYO6, ITPKA, HAP1, ENAH, PDZD7, HCN2, NXPH4, SLC30A3, CEP170B, PURG,
TMEFF2, ESX1, APLP1, SPATA6, DUSP9, JPH3, ALOXE3, ACHE, FXYD7, CHRM4, NPAS1, MAMLD1, SEMA3F, INHBB, KLHL29, EEF1A2, CADM4, PLCD1, WSCD1, KIF1A, MUC3A, SPMIP8, TPPP, RAB26, ASIC1,
RND2, HDAC11, YBX2, CHRD, TLE2, HSPA12A, TTLL6, NACAD, LYNX1, WNK2, FAM131B, KIFC2, C1QL4, RP5-1187M17.10, NPTX2, AGRN, TCF7L1, MAFA, COL14A1, PDZD4, KISS1R, ENTPD8, PCNX2, NPBWR1, ZDHHC19,
CACNB3, SMARCD3, ZNF774, ANKRD6, TCEA3, HES7, TUBB4A, SPEG, HOXD4, EFNB3, LHX5, HAND1, STAC2, CREB3L1, CACNG7, SCN1B, SV2A, BMP6, SV2C, ANKRD34A, TMEM59L, RAB11FIP5, NTNG2, ANO8, VSTM2B,
CAMK2N2, VWA1, ONECUT2, CACNA1G, LMTK3, FRAS1, DEGS2, SHISA7, METRN, ITM2C, MCAM, SRRM3, MAP1B, CTSF, FGFR3, GPRIN2, TMEM130, OTX1, ACSF2, ADGRB2, MXI1, NKX6-1, FGFR4, TMEM63C, SNTA1,
TTYH1, PCP4L1, COL1A1, DNM1, PPFIA3, ST8SIA2, B4GALNT1, CAMSAP3, LTK, MEIS3, DMKN, ECEL1, MCC, DZIP1, ASAP3, TEAD3, CDR2L, CASKIN1, CCDC184, MFAP2, NKX2-6, THY1, C1QL1, HID1, MAPK15

Down-regulated or lower (250):
ACAT2 ADCK1 ADI1 AFG1L AGMAT AHCY AIMP2 ALDH5A1 ALYREF ANKLE1 ANKRD35 ANP32B AP5S1 APOBEC3C ARHGAP22 ARMC5 ARMC6 ARMH1 ATF1 AVEN B3GLCT B4GALT2 BDH1 BRPF3 BTBD6
C3orf86P CALN1 CCDC62 CCL2 CD1A CDIN1 CERS2 CH25H CHCHD4 CHRAC1 CIDEB CNPY3 COMMD10 COMT CPNE2 CRACR2A CRTC1 CSF3R CST7 CTB-127M13.1 CTPS1 CTSL CXCL13 DDX54 DEAF1
DENND1C DENND4B DHRSX DIS3L DNAJA4 DNAJB12 DNPH1 DOHH DPP3 DUS3L ECPAS EIF4G2 EIF5 EMID1 EOGT EPC1 EPC2 FABP5 FABP5P7 FAIM FAM216A FANCC FBXO6 FBXW4 FCER2
FEM1A FERMT3 FIZ1 FKRP FOSL1 FOXD4L3 FUCA2 GAL GIPC3 GPATCH4 GTF2I GTF2IRD2B GTF3C6 GTPBP6 HDGF HERC6 HMGN2 HPDL HSD3B7 HSF5 HSPA8 IBA57 ICA1L IFI35 IL27RA
IPO4 IRAK1 IRF7 ISOC2 ITPRIPL2 KAT5 KCNQ5 KCNS1 KCTD15 KEAP1 KLHL42 KRT1 L3MBTL2 LAMC3 LANCL2 LARP7 LAT2 LGALS3BP LGALS9 LIMD2 LOXL4 LPL LST1 LYAR MACROD2
MACROH2A2 MAP4K1 MARVELD1 MATK MBD3 MBNL3 MDM2 MEPCE METAP1D MFAP4 MICALL1 MLC1 MMAB MMP12 MPDU1 MSRA MTHFD1L MYLK4 MYO15B MYO7A NCOA5 NFYC NIPAL2 NLRX1 NME2
NPW NRDE2 NSMAF NUDT15 NUP188 PARVB PATZ1 PBDC1 PCBD1 PCCB PCK2 PDCL3 PEMT PGLS PHETA2 PHF14 PHF19 PHF2 PI3 PISD PMF1 POGLUT3 POLE4 PPRC1 PRDM11
PRKAR1B PSMB10 PTPN7 PTPRCAP RAB11B RABEPK RASAL3 RBM3 RCC1L RCC2 RCN1 RGS19 RPL12P38 RRP12 SEPHS1 SGF29 SLA2 SLC16A9 SLC19A1 SLC25A13 SLC38A5 SLC5A6 SLTM SMYD2 SMYD5
SNUPN SOCS1 SPAG7 SPATA31C2 SPINK1 SRM SRSF6 ST20-MTHFS STAB1 STAG1 STS SYNCRIP TEN1 TEN1-CDK3 TFAP4 THOC6 TMCO4 TMED1 TMEM254 TMEM87A TMT1B TNFRSF8 TP53 TP53I3 TRBC2
TRIM65 TRIM8 TRMT2B TRPV2 TTLL12 TXNDC15 TXNRD2 U2AF2 UBTF UFC1 UNC13D USP18 UTP14A UTP20 VAMP8 VGF VPS35L VPS52 VRK2 WDFY4 YJU2 ZBTB1 ZMYND11 ZNF33B ZZZ3
